# AC-14-JQ68_0.1uM

Organism: Homo sapiens
Source: Harmonizome dataset NIBR DRUG-seq U2OS MoA Box Gene Expression Profiles
Set type: drug perturbation
Association: gene-drug perturbation associations by differential expression of gene following drug perturbation
Measurement: gene expression by RNA-seq

Dose=0.1uM, 7-(4-Carbamimidoyl-benzoylamino)-3-(3-methyl-butyrylamino)-heptanoic acid (GPI 562) (Novartis, 9908440)

Increased expression (13):
GAPDH PPIH RPS18 OAZ1 RPS28 MYL9 NUP93 CALR MYL6 TRAP1 RPS16 MYL2 VPS4A

Decreased expression (3):
SRSF10, METTL8, SMAD2

Link: https://pubchem.ncbi.nlm.nih.gov/compound/9908440
